Organism: Homo sapiens
Source: Enrichr library LINCS L1000 Chem Pert
Set type: genes differentially expressed after treatment with a drug or compound
Resource: https://clue.io/

Up-regulated or higher (107):
AARS1, ABHD4, ADM, AKR1C1, AKR1C2, ARG2, ASNS, ATP6V1D, AVPI1, BAG3, BEX3, BNIP3, BNIP3L, BRD4, CD1B, CD36, CD55, CDKN1A, CEMIP, CEMIP2, CLTB, CORO1C, CST1, CTNNAL1, CTSL,
CYP1B1, DDIT4, DNAJB2, DSP, DUSP1, EGF, ELL2, EMC3, FHL2, FOSL1, FTH1, GABARAPL1, GADD45B, GATA3, GDF15, GLIPR1, GLRX, GPRC5A, GSDME, GTPBP2, HMOX1, HOXB2, HSPA1A, HSPA2, HSPA6,
HSPB8, HSPH1, IST1, KDM3A, KYNU, LDLR, MAP1LC3B, MBNL2, MDFIC, ME1, MIR22HG, MXI1, MYO10, NCOA3, NQO1, NUPR1, PCK2, PEA15, PHGDH, PI4K2A, PIR, PLIN2, PPP1R2, PTPN12, RAB3B,
RB1CC1, RBP1, RGS2, RIN3, RIOK3, SERPINH1, SFTPC, SLC2A3, SLC3A2, SLC5A3, SLC7A11, SLC7A7, SOWAHC, SQSTM1, STC2, TARS1, TBX3, TFPI, TGFBI, TGIF1, TIMP3, TSC22D2, TUBB2B, TUFT1, TXNRD1,
UBXN7, VEGFA, WARS1, WNK1, WNT5A, YARS1, ZMYM2

Down-regulated or lower (137):
ADIRF, AHCY, AKR7A2, ALOX5AP, ANXA6, APEH, ARHGDIB, ATP2A3, ATP5F1D, ATP5ME, BHLHE41, C1QBP, C3, CA12, CALM1, CAV1, CAV2, CCL2, CCL20, CCL5, CD24, CD79A, CEACAM1, COL1A2, COL3A1,
COL5A1, CORO1A, CXCL1, CXCL10, CXCL12, DCK, DES, DHFR, DNAJC12, DUT, EIF3K, EML3, ERBB3, F12, GATM, GINS1, GPD1L, GPI, HADH, HNMT, IDH2, IFITM1, IFITM2, IFITM3, IFRD2,
IGF1, IGFBP2, IGFBP7, IGKC, IGL, IGLL1, IL32, IMPDH2, ISOC2, ISYNA1, JADE2, JAG1, KCNMA1, KCTD12, KRT14, KRT19, LAGE3, LAPTM5, LGALS3BP, LIG1, LRIG1, LTB, LTF, MARCKSL1, MGP,
MMP9, MSL1, MXRA5, MYB, MYH11, NAT1, NDUFA3, NDUFS7, NEB, NEFH, NFIB, NKG7, NMU, NPDC1, OLFM1, OLFM4, OSR2, PAFAH1B3, PCCB, PDE4B, PLAAT4, PLCB3, PLEKHJ1, PLN, POLR2I,
POLR2L, POSTN, POU2AF1, PRKCD, PRUNE2, PTGDS, PTGER4, PXDN, PYCARD, RRM2, RTN1, SCGB2A2, SLC24A3, SLC37A4, SLC4A4, SMARCD2, SOD2, SORL1, SPDEF, SRPX, STMN1, SUCLG2, SULF1, TACSTD2, TCL1A,
TFDP1, TFPI2, TGFB3, TNFAIP6, TRAP1, TRPM4, TSPAN4, TTC39A, TYMS, UBR7, VTCN1, ZWINT

Gene set: LJP005 SKBR3 24H-withaferin-a-1.11
